Organism: Homo sapiens
Source: Enrichr library LINCS L1000 Chem Pert
Set type: genes differentially expressed after treatment with a drug or compound
Resource: https://clue.io/

Up-regulated or higher (53):
- AAK1 (AP2 associated kinase 1)
- ADAR (adenosine deaminase RNA specific)
- ADH5 (alcohol dehydrogenase 5 (class III), chi polypeptide)
- ANKRD26 (ankyrin repeat domain 26)
- AP1S1 (adaptor related protein complex 1 subunit sigma 1)
- APOE (apolipoprotein E)
- AQP1 (aquaporin 1 (Colton blood group))
- ATF1 (activating transcription factor 1)
- ATP1A1 (ATPase Na+/K+ transporting subunit alpha 1)
- ATP2B1 (ATPase plasma membrane Ca2+ transporting 1)
- ATP6V0C (ATPase H+ transporting V0 subunit c)
- ATXN2L (ataxin 2 like)
- AURKA (aurora kinase A)
- BCKDK (branched chain keto acid dehydrogenase kinase)
- BCL10 (BCL10 immune signaling adaptor)
- BICD2 (BICD cargo adaptor 2)
- BRD3OS (BRD3 opposite strand)
- CCL17 (C-C motif chemokine ligand 17)
- CCND1 (cyclin D1)
- CD55 (CD55 molecule (Cromer blood group))
- CLDN7 (claudin 7)
- CRY2 (cryptochrome circadian regulator 2)
- CTRB2 (chymotrypsinogen B2)
- DBH (dopamine beta-hydroxylase)
- DBP (D-box binding PAR bZIP transcription factor)
- DIPK2B (divergent protein kinase domain 2B)
- DNASE1L2 (deoxyribonuclease 1 like 2)
- DNTTIP2 (deoxynucleotidyltransferase terminal interacting protein 2)
- EIF4B (eukaryotic translation initiation factor 4B)
- GAS2 (growth arrest specific 2)
- HLF (HLF transcription factor, PAR bZIP family member)
- HLTF (helicase like transcription factor)
- HNRNPH3 (heterogeneous nuclear ribonucleoprotein H3)
- IL16 (interleukin 16)
- KCNQ2 (potassium voltage-gated channel subfamily Q member 2)
- KDM4B (lysine demethylase 4B)
- LONP2 (lon peptidase 2, peroxisomal)
- LSM14A (LSM14A mRNA processing body assembly factor)
- MAPRE3 (microtubule associated protein RP/EB family member 3)
- MARS1 (methionyl-tRNA synthetase 1)
- MLN (motilin)
- MYO1F (myosin IF)
- NOS3 (nitric oxide synthase 3)
- NVL (nuclear VCP like)
- PGAM1 (phosphoglycerate mutase 1)
- PHKB (phosphorylase kinase regulatory subunit beta)
- PSMG1 (proteasome assembly chaperone 1)
- RTN3 (reticulon 3)
- SLC5A6 (solute carrier family 5 member 6)
- TALDO1 (transaldolase 1)
- TANC2 (tetratricopeptide repeat, ankyrin repeat and coiled-coil containing 2)
- TCP11L1 (t-complex 11 like 1)
- XK (X-linked Kx blood group antigen, Kell and VPS13A binding protein)

Down-regulated or lower (10):
- PRKACA (protein kinase cAMP-activated catalytic subunit alpha)
- CCDC40 (coiled-coil domain 40 molecular ruler complex subunit)
- MIR9-1HG (MIR9-1 host gene)
- EXOSC4 (exosome component 4)
- DDX6 (DEAD-box helicase 6)
- OXCT1 (3-oxoacid CoA-transferase 1)
- ASGR1 (asialoglycoprotein receptor 1)
- CCDC33 (coiled-coil domain containing 33)
- HOMER2 (homer scaffold protein 2)
- CLTB (clathrin light chain B)

Set: CPC006 PC3 24H-qs 11-10.0
